GSE137177 2 V 0 FOLIC ACID MOUSE
Mus musculus, Enrichr library RummaGEO DrugPerturbations 2025

Study: GSE137177
Set type: genes differentially expressed after treatment with a drug or compound
Resource: https://rummageo.com/

Up-regulated or higher (1516):
Mxi1, St3gal1, Inafm2, Ift172, Cbln4, Tmem107, Wdr19, Zcwpw1, Vegfa, Rgs9bp, Ascc1, Pakap, Hikeshi, Pappa, Hspa9, Otud1, Cdkal1, Bri3, Vps13b, Apold1, Ero1a, Bsg, Lztr1, Grn, Cbln3,
Smarca2, Enox1, Foxn3, Atp11b, Ndrg2, Btbd1, Cdh22, Dtna, Zfp354a, Bbof1, Osbpl6, Stc1, Dusp3, Adhfe1, Tube1, Fam131a, Crebrf, Irf2bp2, Nupr1, Alkbh5, Kcnk10, Mms19, Egln3, Hsd17b1, Galk1,
Nudt14, Aldh1l2, Fam161a, Ano1, Nckap5, Kbtbd11, Klf4, Smim14, Cask, Sdk2, Cacna1i, Pfkfb3, Wwtr1, Rora, Diras2, Serpine1, Flrt1, Smc1a, Ttc7b, Trak1, Muc2, Plekhh3, Bhlha15, Crlf1, Dgat2,
Ankrd24, Ttc3, Cbx7, Rpl17, Rcbtb1, Prss36, Bivm, Alx3, Zc2hc1a, Ypel2, Hmgxb4, Zfp367, Adamts3, Spsb1, Ttc5, Gys1, Tmem170b, Sgce, Tdp2, Per2, Ank2, Pard3, Pde4c, Ivns1abp, Prrg1,
Slc67a2, B3galnt1, Chac1, Grem2, Fam184a, Srgap2, Bhlhe41, Rabgap1, Prok1, Dpysl3, Parp3, Ctsa, Wdr54, Ripk2, Aldoa, Fahd1, Fgfbp3, ZNF395, Zfp512, Myo9a, Slc4a7, Ndufv3, Tbc1d32, Mcm8, Nr3c1,
Rasl12, Srr, Iars2, Pcgf1, Zeb1, Cebpg, Ulk2, Spag9, Zic5, Baat, Slc1a4, Irf2bpl, Vldlr, Tnfrsf19, Zcchc7, Pde8a, Mast3, Dzip3, Foxred2, Zkscan6, Ark2c, Sun1, Esm1, Klhl2, Agap1,
Rhbdd1, Stbd1, Morc3, Clstn2, Mettl27, Ikbip, Pigq, Clec14a, Dapk1, Smtnl2, Epcam, Grina, Hexb, Slc37a4, Aldh18a1, Skil, Siah2, Tnfsf9, Ctsf, Khnyn, Tmem163, Kdm7a, Gmppa, Ppp1r12c, Jag2,
Ssbp2, Tspan5, Cnot6l, Dele1, Scamp1, Nefl, Tent2, Hrc, Fam114a1, Grid1, Rttn, Cimip3, Pkn3, Pgap2, Parp16, Irx3, Egln1, Optn, Bicdl1, Ltbp1, Rell2, Glrb, Smyd2, Otud7a, Slc8a3,
Kcnj11, Disp3, Kif26a, Igf2bp2, Man2c1, Rmdn1, Pigp, Mipol1, Ppil6, Ube2e2, Wdr59, Ca14, Maml3, Cep44, Mkrn2, Uqcc5, Nr2c1, Ppp1r3g, Hk2, Gata6, Ddn, Ccng2, Kdelr3, R3hdm2, Nog,
Fgf23, Chmp2a, Rpl4, Top2a, Nrxn3, Mus81, Fkbp7, Dgkd, Dsel, Gtpbp6, Pard6a, Zfp62, Iqcc, Mettl21a, Agrp, Otub2, Epdr1, Mbnl2, pc, Neurl1a, Gna13, Pygl, Notum, Aebp2, Cdkn2b,
Rnf181, Cxxc5, Jakmip3, Ppfia4, Vsig10, Mmp9, Poln, Gpt2, Krt5, Pdgfb, Tmem132c, Eid2b, Fam117b, Galm, Tiparp, Suco, Ankrd12, Zmym6, Olig1, Ikzf2, Abcd4, Grhpr, Gas2l3, Pdxp, Grin2b,
Cln3, Adam9, Agl, Cope, Vps16, Apln, Cox7a1, Cnn1, Scaper, Ttc21b, Mia2, Tom1, Rlig1, Higd1a, Wtip, Zdhhc17, ZNF317, Creld1, Celf4, Slc13a5, Pfkl, Dynlt3, Foxe3, Spire1, Ap3b1,
Nptx1, Fgf20, Pik3ip1, Fyn, Slc50a1, Eprs1, Kif17, Ppm1b, Tpk1, Cav1, Smyd3, Gng12, Asah1, Tmem175, Prelid2, Klf6, Alg8, Atp8a1, Zc3h6, Atp4a, Seh1l, Strbp, Myl6b, Ift25, Tgfbrap1,
Senp8, Angptl6, Arsa, Fam114a2, Tspan18, Adgrl4, Entrep2, Dlx3, Arhgdig, Plod2, Mapk8, Cdkn1b, Asns, Gzf1, Ppp3ca, Pfkp, Spata24, Glt8d1, Tcf15, Appl1, Tmem38b, Lancl1, Clcn3, Whamm, Wdr89,
Ccdc158, Rbfox2, Dennd4b, Gtf2ird1, Ltb, Ptar1, Pnrc1, Zhx2, Wnt3, Xpot, Fgf11, R3hdm1, Rnft1, Pdgfa, Lmbrd2, Fbxo11, Smc1b, Gtf2e2, Aga, Lonp1, Zfp473, Cox6b2, Cep70, Ciart, Traf6,
Osbpl1a, Ttc24, Pgbd1, Junb, Vgf, Fgfr2, Poglut3, Cyp4v3, Gramd4, Hdac6, Alg6, Cnnm1, Lrp4, Hs6st2, Stc2, Cep57l1, Oxld1, Hmmr, Ss18l1, Tpbgl, Pot1a, Eef2k, Nfatc4, Eif4ebp1, Nfkbiz,
Pparg, Larp1b, Acot13, Mapkapk3, Klf13, Cox4i2, Stmnd1, Wwox, Itpkb, Commd3, Mdga2, Chst11, Hmx2, Fgf21, Ing2, Mtnr1b, Cers6, Lgalsl, Camk4, Zkscan17, Usp25, Grik4, Pds5b, Eef2kmt, Gnao1,
Spidr, Dhrs7, Smad6, Rlf, Foxo3, Mtif2, Hjurp, Chchd5, Dmtf1, Tiam1, Itfg1, Ndnf, Neil2, Nek1, Dync2i2, Erfe, Rp9, Vangl2, Nudt13, Tafa4, Elovl4, Pi4k2b, Ralgds, Slc2a3, Mcts1,
Mbtps2, Arrdc3, Wdfy1, H3-4, Elfn2, Klf9, Ghsr, Zfp516, Bhlhe40, Ttc12, Arl13b, Abca5, Arhgap10, Homer1, Rpl13a, Psrc1, Ptpra, Ntm, Tmed4, Heca, Dgkh, Prkn, Adm2, Tbx6, Gtpbp2,
Cenpv, G0s2, Baiap2l1, Jdp2, Macrod1, Esrrg, Kif3a, Pear1, Cd47, Dlg1, Pecam1, Txndc16, Atg2b, Slc16a6, Prss35, Prxl2c, Fas, Lrrc61, Ccdc136, Tppp, Zfp1, Acyp1, Syde2, Hydin, Shmt2,
Epb41l3, Plcg1, Pate4, Yars1, Mutyh, Jmjd6, Tlr2, Crlf2, Slc2a1, Ncaph2, Arhgap20, Lepr, Grhl2, Fign, Itgbl1, Xpc, Abcc8, Plcb3, Tmem143, Tm7sf3, Sox7, Lmbrd1, Ttll9, Stmn4, Ltbp3,
Msi2, Tfpi, Psat1, Hexa, Tgfbr3, Fosl2, Rcan3, Nab2, Bicral, Emilin3, Chd2, Spred2, Plag1, Dpy19l4, Nxph4, Odr4, Tshz3, Ddb2, Zfr2, Tmem255a, Tbcel, Sfrp2, Igf2r, Ccn1, Mib2,
Tmem256, Syce2, Ascl2, Rras, Stag3, Eml2, Tmem74b, Clybl, Mpnd, Map3k9, Tusc3, Zbed3, Snai2, Klhl14, Ogdhl, Clmn, Igdcc4, Dusp10, Pax5, Nmrk1, H2ac25, Ube2o, Rasd2, Pdha1, Pitpnc1,
Ctsl, Nid1, Wiz, Nars2, Samd4, Mims1, Tef, Itga6, Cyp2s1, Ccbe1, Fabp3, Ncam1, Ntrk2, Gstz1, Rims3, Pcgf5, Ccdc107, Arhgap12, Aldh1a3, Phf7, Cp, Atp7b, Snx13, Ccdc112, Zc3h10,
Cpne3, Cbs, Reep1, Epha5, Creb5, Pck2, Adamts1, Ppargc1b, ZNF839, Mab21l2, Akt3, Pkp2, Mdc1, Abcc1, Anpep, Sos2, Mroh1, Spata31f3, Manba, Snx25, Cers1, Gch1, Jazf1, Lcorl, Rragd,
Gaa, Gls2, Tmco6, Rab39a, Dusp16, Rpl22, Pabir2, Klhl3, Eea1, Rundc3b, SERHL2, Vstm2l, Mcam, Kdm4b, Irx5, Syngr1, SPATA31F1, Neil1, Iqcb1, Psph, Cacna2d1, Adm, Grin2c, Klhl7, Asic2,
Atraid, Etv1, Fhad1, Ift52, HLA-DMA, Prdm5, Cbarp, Ezr, Gatm, Pkm, Pdk1, Mark1, Cfap96, Armh4, Grip1, Mtg1, Chrm3, Atp6v1h, Ldha, Rnf130, Fdxr, Hmox1, Klhl22, Arhgef4, Ptprj,
Wdr31, Katnip, Ssc5d, Yju2b, Jrkl, Hepacam, Sesn2, Dhrs3, Hscb, Tet2, Rest, Setd5, Avl9, Fxyd1, Wdr11, Cep72, Klhl24, Cyp27a1, Qsox2, Stx4a, Lmf1, Arrdc2, Cfap77, Gpc6, Bsx,
Barhl1, Trim66, Zic2, Mpzl1, Btbd8, Sirt2, Itga8, Rnf13, Camk2d, Slc35a5, Ankrd1, Tnks, Saraf, Ephx1, Anxa2, Bdnf, Wnt9b, Lonrf1, Blacat1, Amdhd2, Fbxo36, Hs3st6, Pafah1b3, Fbxl16, Thap3,
Tpd52, Zfp36l1, Aldh6a1, Cep57, Anxa5, Hbp1, Noxo1, Tdrkh, Etnk2, Plod1, Galc, Lck, Insig2, Kif18a, Dusp11, Dcc, Tpp1, Sorl1, P3h3, Ccdc191, Runx3, Cdkn1a, Insr, Ccdc159, St6galnac3,
Lonrf3, Tbc1d30, Raver2, Cntd1, Lamp2, Zfp12, Dnm1l, Marchf4, Naf1, Ccdc47, Nop53, Fbln2, Spop, Pde4b, Ufsp2, Timm21, Ndel1, Spata6, Pcnx4, Matn3, Rab3a, Hk1, Rcn3, Nexmif, Reps1,
Cul9, Mpp2, Chst1, Cars1, Zswim6, Epo, Stx17, Proser2, Rhoq, Tmem229a, Paqr9, Vps39, Zfand6, Cspg5, Nhlrc3, Cd81, Kcnq5, Kctd19, Slc7a7, Mdh1b, Arl2, Ctc1, Lca5, Rsad1, Pcsk4,
Gars1, Gata4, Col4a5, Stat5b, G2e3, Kiz, Fbxl4, Naga, Slc3a2, Sncb, Esyt1, Plekha1, Kdm5b, Ano3, Cebpb, Crocc, Fstl3, Itgb1, Mei4, Lingo3, Epb41l2, Rprd1a, Eno2, Ace, Top1mt,
Slc2a8, Crim1, Cpeb1, Hook2, Inca1, Tial1, Sf3b1, Copg2, Eps15, Stk39, Necap1, Jmy, Pgam1, Tmem245, Arhgap45, Lrig2, Brd3os, Tars3, Six1, Gpr27, Pou3f1, Smim24, Zdhhc20, Col4a6, Ctbs,
Tjp3, Rell1, Slitrk1, Ska2, Etv4, Asph, Cyb5r2, Wdr93, Adpgk, Ankrd37, Ankrd34a, Cbx4, Mrm1, Mboat2, Nabp1, Tmem209, Nfil3, Dnase2a, Ass1, Sema3g, Tmem45a, Il33, Ubr3, Sars1, Carf,
Per1, Pold1, Map3k15, Plcxd1, Man2b2, Cwc27, Lrrc32, Pigw, Rnf19a, Opa1, Tmem94, Tnfaip3, Hrk, Zbtb7b, Stambp, Ahnak, Enpp5, Impa2, Phf24, Mttp, Kdm2b, Tbc1d4, Wipi1, Smad7, Oxsr1,
Trank1, Lox, Zfp2, Acat1, Trpm4, Grm4, Supt3, Sorcs1, Trib3, Macir, Foxb1, Srpk2, Iars1, Uhrf2, Trpt1, Ncam2, Prrg3, Dguok, Cacna1h, Nell2, Igbp1, Grb10, ZNF189, Ddx17, Map3k20,
C8g, Pgk1, Ptgfr, Wwc1, Zbtb4, Kdm4c, Lrif1, Atg9b, Vstm5, P2rx1, Tchh, Ddit3, Man2b1, Ccdc181, Zfp260, Lyrm7, Sil1, Atf4, Kcnn2, Icam1, Naa16, Tbc1d17, Comtd1, Qki, Notch3,
Mtbp, Kcng2, Tsga10, Parp2, Ypel3, Ppp1r3b, Fut1, Slc26a1, Col12a1, Arl4d, Olfm2, Htra3, Fbh1, Vezt, Ankzf1, Nexn, Diaph2, Fetub, Dnm1, Col4a1, Larp1, Hspb1, Sun2, Igfbp3, Slc7a3, Slc7a1, Slc7a2,
Rgs7, Flot1, Fgf8, Gk5, Pxdc1, Triobp, Tnfsf13, Igfbp2, Tmem60, Creg2, Col23a1, Il17rd, Dbp, Focad, Atg4c, H3c13, Prpf40b, Ckap5, Acer2, Tmem106c, Mpv17l, P4ha2, Rabgap1l, Dlc1, Rcor2,
Slc16a3, Pou3f2, Ddit4, Ndufaf7, Trpm7, Dtwd1, Enox2, Stag2, Pycr1, Myadm, Apba3, Dhtkd1, Idua, Arl14ep, Eef2, Spats2, Adamts9, Colec12, Fibp, Tmem203, Rnf157, L1cam, Vma22, Fuz, Mtmr3,
Pfkfb1, Jph1, Sap30, Klf15, Kdsr, Ndrg1, Bbx, Slc19a2, Aasdh, Trpc1, Acp6, Syndig1l, Col25a1, Gpr137c, Usp6nl, Il24, Map6d1, Rad51b, Rnf217, Dgkg, Erbb4, Akap8l, Tctn1, Bnip1, Bcat1,
Tceanc, Lemd1, Efcab11, Ttc32, Nme4, Snx21, Itih5, Fbxl20, Dync2li1, Mthfd1l, Ephx2, Fam3a, Ptpdc1, Ccdc6, Bbs7, Vegfb, Atf3, En2, Depp1, Tpi1, Sord, Unc5d, Itga11, Dip2c, Heg1,
Hectd2, Klhdc1, Adora2a, Paip1, Nrcam, Phf19, Gad1, Dhx34, Odf2, Gpm6a, Sp1, Mgarp, Tbl2, Nedd4l, Glg1, Isca2, Robo1, Tmem179b, Mix23, Cacna1c, Fndc3a, Acvrl1, Nars1, Efcab7, Jade2,
Camk2n1, KIAA0586, Ak4, Zfp654, Cdc42ep2, Jak3, Plpp4, Tep1, Cd93, Cilp2, Fancd2, Samtor, Cpt1c, Hacl2, Erlec1, Cpt1b, Mapt, Mapk8ip3, Sox2, Rnf14, Cpne1, Morc4, Dock1, Pcdha6, Slc30a9,
Eda2r, Glipr2, Slc38a3, Cachd1, Cep55, Nxt2, Ackr2, SLX1A, Glb1, Fam234b, Abhd14b, P4ha1, Kdm6b, Cdc42ep3, Ufl1, Nccrp1, Idh2, Rnf213, Fam43b, Gbe1, Polk, Bnip3l, Arhgef25, Fbxl12, Dph7,
Nrn1, Ift81, Ccser1, Rab34, Llgl1, Snx2, Krt19, Lrrc51, Itpk1, Kif13a, Oip5, Sgtb, Nudt18, Efhc1, Mllt3, Ca9, Xpo1, B4galnt1, Hilpda, Clcc1, Grm2, Strip1, Susd4, Cryzl1, Itm2b,
Plpp6, Pter, Pard3b, Slc6a9, Fn1, Sec61a2, Lnpep, Ikzf4, Radil, Hps3, Iah1, Cped1, Fbxo27, Timp3, Ptprm, Pnpla8, Tmem178, Septin4, Slc7a5, Tmem259, Cds2, Nipsnap2, Dipk1b, Kif21a, Wdr64,
Nadk2, Epm2a, Dmbx1, Kash5, Cabp1, Scpep1, Ecel1, Gpcpd1, Elapor2, Cdc50a, Galns, Inha, Slc35a3, Polm, Aldoc, Dap3, Trerf1, Stxbp5, Tmem35b, Mycn, Pde1b, Unk, Asdurf, Kmt2e, Pcsk6,
Uaca, ZNF438, Rdh14, Mtss1, Col16a1, Soat1, Serpinf1, Hax1, Ier3, Rftn1, Sparcl1, Fam13c, Bend5, Apba1, Ascc3, Cryz, Mta1, Vps37d, Tbc1d9b, Blvra, Abhd18, P3h2, Nusap1, Cyp20a1, Phlpp1,
Erc2, Dgat2l6, Zfp639, Syt3, Atp1a3, Tmem87b, Pgm1, App, Pde4a, Bub1, Lrig3, Cntfr, Acsf2, Armcx1, Hs1bp3, Nemp2, Hnrnpul1, Phf10, Trappc6a, Rad23a, Eno3, Mef2b, AU040320, Sox11, Ddx50,
Ncoa1, Eif4b, Vegfc, Sema6b, Sdc4, Reck, Tmem67, Kdm3a, Espn, Rps18, Slc44a2, Prkab2, Uap1l1, Prkag3, Katnal2, Upp1, Tcf25, Coq10a, Hsd17b8, Pde3a, Hrct1, Maff, Tmx4, Itpr2, Map3k1,
Ccdc148, Tlcd5, Fndc10, Zmynd8, Acadsb, Galnt14, Ecpas, Add3, Rap1gds1, Fnip2, Slc16a1, Swap70, Ly6g6f, Mettl22, Btg3, Kremen1, Coq9, Tmem161a, Aplp1, Ano10, Sft2d2, Mrpl24, Bicc1, Rpl22l1, Abhd11,
Dmac2l, Mex3d, Cyb5r1, Vwa1, Tmem132e, Rtn4rl2, Samd12, Immp2l, Rarb, Nudt16, Kbtbd13, Tcea2, Prrc1, Pms1, Cox6a2, Arhgap29, Mccc1, Trit1, Spry1, Cntnap3, Acvr2a, Plekha2, Ppp1r26, Atp6v0b, Rsbn1,
Ubl4b, Ppp1r3c, Auh, Pla2g12a, Kcnt2, Flt1, Rbfox3, Kit, Paox, Emilin2, Ahcyl1, Ydjc, Use1, Arhgap32, Nemp1, ZNF688, Rdm1, Mthfd2, Letmd1, Rnf208, Zc3h14, Tmc7, Bach2, Tmem231, Fnip1,
Dpp6, Smurf1, Tpra1, Mospd2, Ube2t, Tenm2, Map2k1, Alx1, Kcne3, Dok5, Naglu, Zfp106, Epha3, Chct1, Rabep1, Itpr3, Nr4a1, Moxd1, Coxfa4l2, Lbh, Scrn3, Sbf2, Oit3, Acsf3, Adcy2,
Igf1r, P2rx4, Ercc6l2, Rnf126, Tet1, Col1a1, Wfdc1, Aldh2, Gm2a, Ppme1, Pigg, Ppp3cc, Ppp1r13l, Fam184b, Porcn, Ebf4, Mzt1, Rps6ka4, Pdk3, Cnot12, Jarid2, Mapk13, Mindy4, Etfbkmt, Cln6,
Tanc2, Cercam, Wdr17, Gng2, Sfmbt2, Rabl6, Kctd16, Axdnd1, H3c1, Hdac4, Arsg, Fgf15, Gid4, Extl1, Rab24, Gpr45, Kcnq4, Uckl1, Grik3, Kxd1, Usp11, Ubash3b, Eps8, Pfkm, Zfp112,
Smc4, Rhobtb2, Babam2, Birc2, Cth, Fam162a, Rbbp8nl, Gata3, Noc2l, Ildr2, Slc6a15, Herpud1, Dnajc21, Smc5, Fam181b, Kcnq3, Adgrb3, Tenm4, Sema5b, Tnks2, Edil3, Rps6ka2, Mplkip, Ppm1k, Renbp,
Etfrf1, Fer, Bnip3, Egr1, Thnsl2, Nampt, Trps1, Tmem42, L3hypdh, Megf10, Nt5c3, Atp6ap2, Gapdh, Tex264, Arhgap18, Rimklb, Sema4g, Fam169a, Tbr1, Dlg4, Ca11, Rnf128, Piga, Cdk6, Gnptg,
Timeless, Zkscan14, Prkaa2, Rgl3, Tfap4, Fanci, Pold4, Rbms3, Adgrl3, Gphn, Nkx2-6, Pde7a, Prkar1b, Ptpn21

Down-regulated or lower (1127):
4833439L19Rik, Aacs, Aagab, Aak1, Abcb10, Abcf2, Abcg4, Abcg8, Abhd2, Abhd8, Abitram, Ablim1, Abr, Acly, Acot11, Actl6a, Actl7a, Actr1a, Actr1b, Acyp2, Adamts16, Adamts7, Adcy7, ADH1C, Adnp,
Adrm1, Aen, Ahsa1, Aif1l, Akirin1, Alas1, Aldh4a1, Als2, Amigo3, Amot, Amt, Anapc1, Ank1, Ankrd45, Ankrd9, Ano2, Ap3s2, Apeh, Apela, Apex1, Apex2, Aplnr, APOBEC3H, Aqp3, Arfgap2,
Arhgap1, Arhgap27, Arhgap35, Arhgap36, Arhgef15, Arhgef26, Arhgef7, Arl2bp, Arl6ip4, Armc6, Armc9, Arpc5l, Arrb1, Arrdc4, Arsi, Arsj, As3mt, Asb13, Asb6, Asf1b, Atf7ip, Atg2a, Atic, Atp2a2, Atp2b2,
Atp4b, Atp6v0a2, Atxn7l3, Aven, Azin1, B4galt2, Baiap2, Bbln, Bcas1, Bcl2l11, Bcl6b, Bdkrb1, Bend3, Bfar, Birc6, Bltp2, Bmerb1, Bmp3, Bnip2, Bop1, Bpgm, Brinp1, Brms1, Btaf1, Btbd10,
Btla, Bud31, Bysl, Cacfd1, Cad, Cadm3, Cadps2, Camk1g, Camk2a, Cand2, Cap2, Capn7, Caprin1, Ca3, Caskin2, Casp8, Castor2, Cbr3, Cbx1, Cbx2, Cby1, Ccdc124, Ccdc177, Ccdc190, Ccdc25,
Ccdc3, Ccdc86, Ccdc92b, Ccdc97, Ccne1, Ccnj, Ccnyl1, Cd180, Cd2bp2, Cd34, Cdc25a, Cdc6, Cdh24, Cdipt, Cdk2ap1, Cdk2ap2, Cdr2, Cdx1, Celf1, Cenpb, Cenpu, Cep76, Cfap184, Cfc1, Chaf1a,
Chmp1a, Chmp6, Chp1, Ciapin1, Cited4, Clba1, Cldn1, Cldn5, Clec16a, Clec2l, Clspn, Cltrn, Cluh, Cmpk2, Cmtm3, Cmtr1, Cndp2, Cnih2, Cnot1, Cnot11, Cnot6, Cnot9, Cntnap2, Cobl, Col15a1,
Col8a2, Commd7, Commd9, Cops3, Coq10b, Cox19, Cpa1, Cpa2, Cpa4, Cpsf2, Cptp, Crabp2, Crb1, Crb2, Crcp, Creld2, Crhr2, Crmp1, Crnkl1, Crppa, Crtc1, Crygs, Csnk1g2, Csnk2b, Ctdp1,
Ctnnbip1, Ctr9, Cyb5b, Cyb5d1, Cpn1, Cyp26b1, Cytl1, Cyyr1, Dach1, Dach2, Daxx, Dbn1, Dcakd, Dcn, Dcp2, Dcun1d2, Ddc, Ddi2, Ddit4l, Ddx21, Ddx24, Ddx46, Ddx6, Desi1, Deup1,
Dffa, Dffb, Dgcr8, Dgkk, Dhcr24, Dhcr7, Dhx15, Dhx29, Dhx33, Dhx37, Dhx38, Dhx8, Dhx9, Diaph1, Dicer1, Dido1, Dkk2, Dmrt3, Dmrta1, Dmrta2, Dnah17, Dnaja1, Dnajb11, Dnajc11, Dnajc3,
Dnajc9, Dnlz, Dnm2, Dnmt3b, Dph2, Dph3, Dpm2, Dpp9, Dpysl4, Drc4, Drosha, Dusp18, Dynll2, E2f3, E2f7, Eaf1, Efna4, Egln2, Ehd1, Ehd4, Eif2ak1, Eif2b2, Eif2b4, Eif4e2, Eif4ebp2,
Eif4g1, Eif4g2, Eif4h, Elac2, Elovl6, Emc8, Eme2, Emx1, Emx2, Entpd7, Eny2, Epb41l5, Epb42, Epor, Ercc6l, Ercc8, Ermap, Etnk1, Etv2, Evc, Exo5, Exoc3l2, Exosc1, Extl3, Eya3,
Fads2, Faim2, Fam111a, Fam149a, Fam174b, Fam222b, Fam53a, Fam53b, Fam89b, Fam98a, Fancm, Farp2, Fasn, Fastkd5, Fbn2, Fbxl18, Fbxl22, Fbxl7, Fbxo22, Fdps, Fem1a, Fen1, Ferd3l, Fev, Fgd3,
Fgf5, Fgl2, Flvcr1, Flywch1, Fmn1, Fmnl3, Folh1, Folr1, Foxa1, Foxa2, Foxb2, Foxc2, Foxe1, Foxf2, Foxh1, Foxj1, Foxk2, Foxl1, Frmd8, Ftsj3, Fubp1, Fus, Fxn, Gal3st4, Galnt13,
Galnt15, Galnt16, Galnt4, Gask1b, Gbf1, Gbx1, Gcn1, Gcnt2, Gcsh, Gdf1, Gemin4, Gimap1, Gimap8, Gja4, Gja5, Gldc, Gli1, Glis2, Glp2r, Gltp, Glyr1, Cycs, Gmppb, Gmpr, Gna11,
Gna15, Golm1, Gosr2, Gpatch2, Gpatch4, Gpd1l, Gper1, Gpn2, Gpr161, Gpr37, Gpr50, Gpr84, Gprc6a, Gprin3, Gps1, Gpsm3, Gpx2, Grwd1, Gskip, Gtf3c4, Gtf3c6, Gtpbp1, Ngb, Gtse1, Gxylt1,
Hapstr2, Has2, Haspin, Hcfc1, Hck, Hcls1, Heatr1, Heatr5a, Hectd1, Helz2, Herc2, Hexim1, Heyl, Hif1a, Hif1an, Hmgb3, Hnmt, Hnrnpa2b1, Hnrnpab, Hnrnpm, Homer3, Homez, Hoxa2, Hpdl, Hras,
Hs3st1, Hsd11b2, Hsd17b7, Hspa12b, Hspa4, Hsph1, Hus1, Hyou1, Icam4, Icmt, Idh1, Idi1, Ido2, Ifit2, Ift20, Ift88, Igfbp6, Igsf11, Ikzf1, Il17ra, Il1rl2, Il2rg, Il6st, Impa1, Inip,
Ino80c, Ino80e, Ints1, Ints13, Ints14, Ints15, Ints3, Ip6k1, Ipo13, Ipo4, Ipo9, Iqgap1, Iqsec2, Iscu, Itpa, Jmjd4, Jpt2, Kbtbd4, Kbtbd8, Kcna1, Kcna5, Kcnab1, Kcne1, Kcne5, Kcnj10,
Kcnn4, Kctd14, KIAA0825, Kif3b, Kirrel2, Klf1, Klhdc8b, Klhl11, Klhl13, Klhl18, Klhl4, Knop1, Kpna4, Kpnb1, Krt1, Kti12, L3mbtl2, Lasp1, Lbhd1, Ldah, Ldhal6b, Ldlr, Letm1, Lfng, Lhx2,
Lhx4, Lig4, Limd2, Limk1, Tbx1, Lmnb1, Lmo2, Lmo3, LOC728392, Lratd2, Lrrc4, Lrrc47, Lrrc49, Lrrc55, Lrrc59, Lrrn1, Lrrn2, Lrrtm4, Lrtm1, Lsm6, Ltv1, Lum, Luzp1, Lyl1, Lypd2,
Lyset, Mad1l1, Magee2, Mall, Map1a, Map2k2, Map3k11, Map3k7cl, Mapk14, Mapk6, Mapkap1, Mapre1, Marcksl1, Mat2a, Mbnl1, Mbnl3, Mcl1, Mcm3ap, Mcm4, Mcm5, Mcur1, Mdn1, Me3, Meaf6, Med22,
Med29, Med8, Men1, Metrnl, Mettl13, Mfn2, Midn, Mief2, Miga2, Mis12, Mitf, Mknk2, Mlec, Mllt1, Mlxip, Mmp15, Mmp25, Mmrn1, Mob1b, Mobp, Mon1a, MORC2, Mospd3, Mpi, Mpped1,
Mrap, Mrm3, Mrpl16, Mrpl20, Mrpl4, Mrpl41, Mrps11, Mrps7, Ms4a14, Msantd7, Msn, Mta2, Mtfp1, Mtmr9, Musk, Mvd, Mvk, Mxd4, Myd88, Myf5, Myg1, Myh7, Myo10, Myo16, Myo5b,
Myo7a, Myo7b, Myocd, Myrf, Naa60, Nacc1, Nacc2, Nans, Natd1, Nav1, Nbas, Ncald, Ncbp2, Ncdn, Ncln, Ncoa5, Ncs1, Nde1, Ndst1, Ndufaf2, Necab1, Nectin1, Nek11, Nek9, Neto2,
Neurog3, Nfatc2ip, Nfyc, Nherf1, Nipa2, Nkain1, Nkrf, Nkx2-1, Nkx2-2, Nkx2-4, Nkx2-9, Nkx3-1, Nkx6-1, Nkx6-2, Nme3, Nmral1, Noc3l, Noc4l, Nol12, Arc, Nol6, Nom1, Nop2, Nos3, Npepl1,
Nploc4, Npr1, Nr5a1, Nrbp1, Nsdhl, Nt5c2, Ntn3, Ntng1, Nubp1, Nubp2, Nudcd3, Nudt15, Nup214, Nup93, Nup98, Nutf2, Nxph3, Oaz1, Ocel1, Ogdh, Ogfr, Olfm4, Olfml3, Olig3, Opa3,
Osbpl11, Otop3, Otud6b, Ovca2, Oxr1, Pa2g4, Pak3, Parl, Pcbd1, Pcdh19, Pcdh9, Pcsk1, Pcsk7, Pcsk9, Pcyt1b, Pdap1, Pdcd11, Pde5a, Pdf, Pdzd2, Pdzrn4, Pea15a, Pelp1, Pfas, Pfkfb4,
Pgbd5, Pgd, Pgm2l1, Pgm5, Phb1, Phc2, Phf5a, Phox2b, Pi4kb, Pianp, Pik3c2g, Pik3r1, Pik3r3, Pik3r5, Pik3r6, Pinx1, Pip5k1c, Pitpna, Pkd1l1, Pkia, Pkig, Plagl2, Plcxd2, Plekha8, Plekhh2,
Plekhm1, Plk1, Plppr5, Plxna2, Pm20d1, Pmm2, Pmvk, Pnliprp1, Pno1, Pole3, Polr1b, Polr1e, Polr2a, Polr2i, Polr2l, POM121C, Pop1, Pop5, Pou6f2, Ppa1, Ppil1, Ppm1f, Ppm1g, Ppp1r10, Ppp1r14b,
Ppp2r1b, Ppp4r3a, Ppp6r1, Ppwd1, Pradc1, Prelid3b, Prkab1, Prkaca, Prkag2, Prmt6, Prox1, Prpf31, Prpf4, Prpsap1, Prr36, Psd4, Psmc2, Psmc3, Psmc4, Psmc5, Psmd1, Psmd13, Psmd2, Psmd3, Psme3,
Psme4, Ptbp1, Ptch1, Ptch2, Ptpn1, Ptpn11, Ptpn7, Purb, Pwp2, Pxylp1, Qng1, Qprt, Rab1b, Rab37, RABL2B, Radx, Rangap1, Rapgef1, Rapgef2, Rapsn, Rasl10b, Rbm12, Rbm14, Rbm15b, Rbm19,
Rbm38, Rbm4, Rbm42, Rbp3, Rcc1, Rcc2, Rdh10, Recql, Rexo2, Rflna, Rfwd3, Rfx7, Rhag, Rhbdl2, Rhoj, Ric8b, Rims4, Rmnd5b, Rnd2, Rnf10, Rnpep, Rogdi, Rp1, Rprd1b, Rps19bp1,
Rps27a, Rptor, Rpusd1, Rrn3, Rrp12, Rrs1, Rspo2, Rtl3, Rtl6, Rtn1, Rwdd2b, Rxfp3, Sac3d1, Sae1, Samhd1, Sap30bp, Sart1, Sbk1, Scamp2, Scara3, Scn11a, Scn7a, Sdr39u1, Sec13, Sec14l2,
Sec23b, Sec23ip, Sec24d, Selenop, Sema6a, Senp1, Senp3, Sephs1, Septin9, Sertm1, Sertm2, Setd1b, Sf3a1, Sf3a2, Sf3b3, Sf3b4, Sfpq, Sfrp1, Sgsm1, Shank2, Shh, Shisa4, Sidt2, Sim2, Sir2l1,
Skap1, Ski, Skp2, Slain1, Slc10a3, Slc11a2, Slc13a4, Slc16a13, Slc18b1, Slc25a10, Slc25a16, Slc25a29, Slc25a44, Slc26a1, Slc26a2, Slc27a2, Slc27a6, Slc2a10, Slc2a5, Slc35a4, Slc35b1, Slc35e3, Slc37a1, Slc38a12, Slc38a8,
Slc39a8, Slc39a9, Slc43a3, Slc5a2, Slco1c1, Slit3, Slx9, Smarce1, Smoc1, Smo, Smox, Smpd4, Smyd1, Snapc5, Snf8, Snrnp70, Snx11, Snx19, Socs2, Sorbs3, Sox14, Sox3, Spata13, Spata2, Spef1, Sphk2,
Spink1, Spns2, Spon1, Spring1, Sprtn, Spsb3, Srrd, Srrt, Srsf1, Srsf10, Srsf2, Srsf3, Srxn1, St8sia4, Stat1, Stat4, Steap3, Stk16, Stk35, Ston2, Stra6, Stum, Styxl2, Suds3, Sufu,
Surf6, Swsap1, Szrd1, Tacr1, Tada2b, Taf12, Taf2, Taf7, Taf9b, Tal1, Taldo1, Tango2, Tarbp2, Tardbp, Tatdn2, Tbcb, Tbl3, Tbx18, Tbx20, Tbx21, Tbx5, Tead2, Tedc1, Tek, Tekt4,
Tesk1, Tex15, Tfb2m, Tfec, Tfip11, Tgfb2, Thbd, Thbs4, Themis2, Tigar, Timm22, Timm29, Timp2, Tirap, Tjp2, Tlcd3b, Tlcd4, Tll1, Tmem176a, Tmem183a, Tmem184c, Tmem215, Tmem216, Tmem229b, Tmem233,
Tmem248, Tmod1, Tmod2, Tnfaip8l3, Tnfsf4, Tnnt1, Topors, Tor1aip1, TP53BP2, Tpcn1, Tpgs2, Tpm3, Tprg1l, Tra2a, Tra2b, Traf7, Trib1, Trim10, Trim28, Trir, Trmt6, Trmt61a, Trp53i11, Trp53inp2, Trpa1,
Tspan11, Tssc4, Ttbk2, Ttpa, Ttpal, Ttyh3, Tub, Tubb4a, Tubg1, Tusc2, Txlna, Txndc11, Txnip, Txnrd1, Tyms, Tyro3, Tysnd1, Tyw2, U2af1, Ubap2, Ubap2l, Ube2g2, Ube2l3, Ube2q1, Ube4a,
Ubqln2, Ubxn2b, Uck1, Uggt1, Ulbp1, Ulk1, Umps, Unc119b, Unc45a, Uprt, Urb2, Uros, Ush1c, Usp10, Usp38, Utp20, Vac14, Vash1, Vash2, Vat1l, Vax2, Vcp, VENTX, Vgll3, Vipas39,
Virma, Vps18, Vwc2, Wars1, Wdr18, Wdr4, Wdr46, Wdr5b, Wdr6, Wdr77, Wdr82, Wipi2, Wnk4, Wnt7b, Wnt8b, Wrap53, Ykt6, Ythdf1, Ythdf2, Ywhab, Ywhag, Zbtb42, Zbtb8a, Zbtb8b, Zc3hav1,
Zcchc12, Zcchc17, Zcchc18, Zdhhc3, Zdhhc5, Zdhhc7, Zfand2a, Zfp142, Zfp207, Zfp365, Zfp385a, Zfp41, Zfp474, Zfp518b, Zfp553, Zfp664, Zfp668, Zfp704, Zhx3, Zmym1, ZNF251, ZNF280B, ZNF282, ZNF831, Znfx1,
Zw10
